CRCGN016_MCF10A.WT.HP_24H:N07
Homo sapiens, Harmonizome dataset Carcinogenome Chemical Perturbation Carcinogenicity Signatures

nitrofural 97.8 um perturbation at 24 h in MCF10A.WT.HP (Carcinogenome)

Set type: small molecule perturbation
Association: gene-small molecule perturbation associations by differential expression of gene following small molecule perturbation
Measurement: gene expression by L1000 assay

Increased expression (32):
- AGR2 (anterior gradient 2, protein disulphide isomerase family member)
- ADO (2-aminoethanethiol dioxygenase)
- GLOD4 (glyoxalase domain containing 4)
- KLHL21 (kelch like family member 21)
- PPP1R13B (protein phosphatase 1 regulatory subunit 13B)
- TGFBR2 (transforming growth factor beta receptor 2)
- TCFL5 (transcription factor like 5)
- ANO10 (anoctamin 10)
- DHRS2 (dehydrogenase/reductase 2)
- NRBF2 (nuclear receptor binding factor 2)
- PEX12 (peroxisomal biogenesis factor 12)
- ACAA1 (acetyl-CoA acyltransferase 1)
- BAG5 (BAG cochaperone 5)
- GLRX5 (glutaredoxin 5)
- ZNF443 (zinc finger protein 443)
- LGMN (legumain)
- RASSF2 (Ras association domain family member 2)
- GASK1B (golgi associated kinase 1B)
- NXPE3 (neurexophilin and PC-esterase domain family member 3)
- SFRP4 (secreted frizzled related protein 4)
- CDKN1B (cyclin dependent kinase inhibitor 1B)
- PPM1A (protein phosphatase, Mg2+/Mn2+ dependent 1A)
- ATP5MJ (ATP synthase membrane subunit j)
- THAP1 (THAP domain containing 1)
- TGFBR3 (transforming growth factor beta receptor 3)
- APPL1 (adaptor protein, phosphotyrosine interacting with PH domain and leucine zipper 1)
- KRR1 (KRR1 small subunit processome component)
- COL9A3 (collagen type IX alpha 3 chain)
- ZEB2 (zinc finger E-box binding homeobox 2)
- LEFTY1 (left-right determination factor 1)
- SLC25A38 (solute carrier family 25 member 38)
- PIGK (phosphatidylinositol glycan anchor biosynthesis class K)

Decreased expression (27):
KIF20A, BASP1, YME1L1, CDC45, DERA, BAG3, TRAPPC3, SCYL3, CAB39, MBOAT7, SYNGAP1, CDC25C, TENT4A, UFD1, TDP2, TEAD3, PTGS2, ARID4B, ABI1, HARS1, CIAPIN1, MMADHC, SLC5A6, AADAC, CCT8,
RNF11, RAB13
